Organism: Homo sapiens
Source: CM4AI KOLF21J CRISPRi Gene Perturbation Atlas, Harmonizome

Up-regulated genes (326):
A2M, ABI3, ACADL, ACOX2, ACSL3, ACSL5, ADAM10, ADAM29, ADAM7, ADPRH, ALPK2, AMN, ANGPTL8, ANKRD44, ANKRD50, ANXA13, AOC2, APOBEC3A, APOH, ARHGAP20, ARL8B, ASB9, ASIC1, ATMIN, ATP1A4,
AXL, AZGP1, AZIN1, B3GNT2, BIN2, BLOC1S3, BNC1, BORCS5, BTBD16, BTC, C11orf65, C16orf54, C2CD4B, CACNA1C, CACNG3, CARD11, CBFA2T3, CCDC191, CCDC62, CCDC92B, CCN3, CCNA1, CD300A, CD38, CDCA7,
CDH17, CELA2A, CER1, CFAP410, CFI, CHRFAM7A, CITED1, CNGA4, CNGB1, CNGB3, COL16A1, COL4A2, COP1, CORO6, CORT, COX8C, CPSF4L, CR1L, CREG2, CRYGB, CSNK2A2IP, CT55, CTF1, CTXN2, CXCL14,
CXCR4, CYGB, CYP26A1, CYP3A43, CYP4A11, DCAF8L2, DDX41, DEF6, DGAT2, DNASE1L2, DPPA3, DRD3, DSG1, DUSP9, DYDC1, EAF1, EDEM2, EDN2, EEA1, EEF1AKMT3, EFCAB14, EGFLAM, EGFR, EGR3, ELAVL3,
ELOA2, EMILIN1, EPN3, EPS8L2, ERICH1, ERVFRD-1, EYA4, F13A1, FAM167A, FAM181B, FAM229A, FAM43B, FAM90A12, FCGR2A, FHOD3, FLAD1, FRMD1, FUT5, FZD9, GABPB1, GABRA4, GABRR3, GAS7, GGN, GJD3,
GMFG, GPC5, GPR85, GRAMD1B, GREM2, GRHL2, GRXCR2, GYS2, HAPLN2, HBA2, HBEGF, HES7, HHEX, HIF1A, HLA-DPB1, HLA-DQB1, HMX3, HOOK3, HORMAD1, HRH4, HSD11B1, HSPA1L, IBSP, ICAM2, IFI35,
IGSF10, IL18R1, IP6K3, ITPKA, ITPRID1, IZUMO4, JAML, KAT14, KCNF1, KCNU1, KLF5, KPNA7, KTI12, LAIR1, LAMA2, LARP1, LATS2, LCN6, LGALS14, LGALS4, LIMD2, LONRF3, LPIN3, LRRC66, LSMEM1,
LY6L, LYL1, MAP3K7CL, MARF1, MBOAT4, METTL2A, MGAT4A, MMP12, MMP21, MRPL47, MRPL50, MUC20, MYLK2, MYOCOS, NCAN, NCAPH, NCF2, NFAM1, NFE2L3, NIBAN3, NIPAL2, NKD2, NOL12, NPIPA8, NPPA,
NR1H3, NR1I2, NR1I3, NTF4, NXPH2, OLAH, OR51I2, OR56A1, OR56A4, OR6A2, OTX1, P2RX2, P2RX7, P2RY12, PABPC1L, PANX3, PARP15, PCDHB4, PCDHGA3, PCDHGA9, PCDHGC3, PHF24, PITX3, PKP1, PLEKHG7,
PLPPR4, PODN, POTEI, PPM1M, PPP1R14D, PRAP1, PRB2, PRDM12, PRDM6, PRODH, PRODH2, PROZ, PRR22, PRR35, PRSS36, PRSS51, PTPN1, PTX3, QRFP, RAB11FIP2, RAD51AP2, RASD2, RASSF8, RBBP8NL, REP15,
RGL3, RGL4, RHCE, RHOXF2, RIGI, RIN2, RSPH6A, RSPH9, RUFY4, S100A2, SCFD2, SCMH1, SCN10A, SCNN1D, SELPLG, SIM2, SLC15A5, SLC16A13, SLC16A14, SLC22A8, SLC22A9, SLC24A5, SLC26A1, SLC6A12, SLC7A6OS,
SMIM43, SNX14, SOCS1, SOX13, SPAG1, SPATA31H1, SPDYE6, SPINK9, SPX, SRGAP2, STAP1, SV2C, SYT15, TAF9B, TAMM41, TAPBPL, TAS2R30, TCF20, TCP11L2, TEKT2, TEX29, THEM6, TICAM2, TIGD1, TLDC2,
TM4SF20, TNFAIP3, TNFSF18, TNNI1, TNS4, TPTE2, TRAM1L1, TREH, TTC39B, TTLL8, UPK1A, USH1G, USP19, VAMP1, VSTM1, VSTM2B, WAC, WEE2, XRN1, YY2, ZFP64, ZKSCAN8, ZMYM4, ZNF433, ZNF436,
ZNF583

Silenced gene: C5orf22
